Organism: Homo sapiens
Source: Harmonizome dataset NIBR DRUG-seq U2OS MoA Box Gene Expression Profiles
Set type: drug perturbation
Association: gene-drug perturbation associations by differential expression of gene following drug perturbation
Measurement: gene expression by RNA-seq

Increased expression (23):
- RPL32 (ribosomal protein L32)
- MYL6 (myosin light chain 6)
- RPS10-NUDT3 (RPS10-NUDT3 readthrough)
- SERP1 (stress associated endoplasmic reticulum protein 1)
- RPLP2 (ribosomal protein lateral stalk subunit P2)
- TGFB1I1 (transforming growth factor beta 1 induced transcript 1)
- UBE2C (ubiquitin conjugating enzyme E2 C)
- RPL23A (ribosomal protein L23a)
- RPL11 (ribosomal protein L11)
- THOC6 (THO complex subunit 6)
- RPL31 (ribosomal protein L31)
- SERTAD1 (SERTA domain containing 1)
- PTRHD1 (peptidyl-tRNA hydrolase domain containing 1)
- SLCO5A1 (solute carrier organic anion transporter family member 5A1)
- PSMB5 (proteasome 20S subunit beta 5)
- GPS2 (G protein pathway suppressor 2)
- POLR2I (RNA polymerase II subunit I)
- RPS21 (ribosomal protein S21)
- KRT18 (keratin 18)
- PPDPF (pancreatic progenitor cell differentiation and proliferation factor)
- C19orf33 (chromosome 19 open reading frame 33)
- CALU (calumenin)
- LSM7 (LSM7 homolog, U6 small nuclear RNA and mRNA degradation associated)

Decreased expression (1):
- ESYT2 (extended synaptotagmin 2)

Gene set: AC-93-OJ74_0.1uM
Dose=0.1uM, Coumestrol, Estrogen Receptor (ER) alpha Ligands;Estrogen Receptor (ER) beta Ligands;AGE Inhibitors (Maillard's Reaction Inhibitors) targeting ESR1, ESR2 (Novartis, 5281707)
Link: https://pubchem.ncbi.nlm.nih.gov/compound/5281707
